Set: GSE218060 2 V 3 DECITABINE HUMAN
Species: Homo sapiens
Database: Enrichr library RummaGEO DrugPerturbations 2025
Study: GSE218060
Set type: genes differentially expressed after treatment with a drug or compound
Resource: https://rummageo.com/

Up-regulated or higher (6):
CD81, MYO1D, PKN2, TCEAL5, ZDBF2, ZNF521

Down-regulated or lower (23):
ANGPTL2, CALCOCO2, CNOT6, DENND10, DIP2C, GALNT2, HOXA9, ITPR2, KLHL4, PABPC4L, PKP1, PPP3CA, PTPN20, RAP1A, SKAP2, SLC44A1, SMAD5, TAB2, TMEM131L, TRAF3IP2, TUBA4A, VSIR, WDR26
